# Tremulacin

Organism: Homo sapiens
Source: Enrichr library LINCS L1000 Chem Pert Consensus Sigs
Set type: genes differentially expressed after treatment with a drug or compound
Resource: https://maayanlab.cloud/sigcom-lincs/#/Download

Up-regulated or higher (242):
PRNP, DSP, ZNF350, SLC7A7, CERS2, MDFIC, ARL6IP5, RYBP, CYP27B1, TBC1D9, TNFSF10, PTGER4, ACADL, GZMK, SUCLG2, RNF128, CD52, PNMA2, LAP3, MS4A4A, PON3, RIN2, CD164, BST2, IL18,
ZNF266, CD9, PLAAT3, MED23, POSTN, IFI30, FZD2, CAMK2N1, APOBEC3G, SPINT2, GADD45A, NELL2, GPX1, VDR, PTGER3, ALCAM, OPTN, KIAA0040, METRN, PLEK2, TIMP1, ARMCX1, ZNF432, HPGD, TGFB1,
PLEKHJ1, CAPG, FXYD2, INHBB, CD36, PDCD4, AHR, PLSCR4, FCGR2B, KRT18, MTMR11, GSDME, YBX3, MYOF, BACE2, RAB11FIP1, WASHC4, AZGP1, ALDOB, LGALS3, CXCL10, TRIP10, GCH1, CPM, KRT19,
FSCN1, KRT7, ADAM9, ALOX15B, BCL3, ENPP2, TRIM22, MEX3D, ADO, GRB14, EDN1, DENND1B, EFNA1, PPP1R13L, FILIP1L, TGFBR2, FBP1, CCDC28A, DEGS1, CYBRD1, TGM2, F3, SCGB2A2, NETO2, AOX1,
GNA15, CYP1B1, GPRC5A, EPS8L2, ZFPM2, PEG3, ARHGAP29, COL4A3, LAMA2, ANGPTL4, CRYBG1, RALB, DENND2D, SUN1, RARRES2, HOPX, TXNIP, SERPINB5, S100A14, CXCL13, DEPP1, CTSC, KMO, SH3BGRL, DPYSL2,
CCR2, KIAA0753, KRT8, SDC4, AKAP9, PPARG, ITGB4, EZR, CCL19, CSAD, IL27RA, ITGA3, CLDND1, DPYD, HOXB6, COL4A5, F2R, SLC30A1, FBN2, DUSP5, NDRG1, LAMP3, TOR4A, LGALS2, C3,
IRF8, ARHGEF3, BTG2, ABCC3, SMC1A, MYL6, OLFML2A, AREG, TMEM243, MAGED2, FCER2, DGKA, ADIRF, ADH1B, ZBED2, SLC31A2, AMIGO2, TMEM176B, PHKA1, GIMAP6, EPHB4, ADIPOQ, RCBTB2, HLA-DQA1, CCN1,
ERBB2, CXCL9, TACSTD2, AHNAK, PLCB3, MTMR6, SERPING1, ZNF586, VEGFA, SCPEP1, ZNF195, GSTA1, ETHE1, ATP1B1, RTN2, L1CAM, TMEM176A, CCNG2, SMPDL3A, PEG10, TFF1, FIS1, GOLGA8H, ACADM, CD70,
ASPN, MXRA5, AQP3, CDKN1A, ADGRF5, SLC3A1, ANPEP, ACSL1, ATP6V0A4, SQSTM1, EFEMP1, AGRN, TMPRSS3, FSTL3, KCTD12, ARHGDIB, SERPINB6, RASSF4, FABP4, SIRPA, TAX1BP3, MAGEH1, KDR, TAF15, APMAP,
EGR2, CHRDL1, FLRT3, RBM47, SCML1, STX1A, CTSH, STEAP3, KRT17, TNNT1, S100A10, NRP1, GIMAP4, THBS2, PLAAT4, CTSZ, ANXA4

Down-regulated or lower (246):
A2M, ABCC4, ACTG2, AGO2, AHSG, AKR1B10, ALDH3A1, ALOX5, ANKRD27, ANO3, ANXA11, AOPEP, ARPP19, ATP5PD, ATP6V1C1, ATP9A, AUTS2, AZIN1, BANP, BCAT1, BCL2A1, BID, BOP1, CADM1, CAMP,
CAPN3, CASP2, CBR3, CDH11, CEACAM5, CEACAM7, CEMIP, CENPU, CHAC1, CHEK1, CHEK2, CHMP3, CHMP6, CHN1, CHPT1, CLDN10, CLDN3, COG5, COL1A2, COL2A1, COL6A1, COL6A2, CP, CPB1, CPSF1,
CRISP3, CRYAB, CRYM, CSRP1, CUX1, CXCL1, CXCL3, CXCL5, CXCL6, CXCL8, CYC1, DCT, DDX10, DHCR7, DLC1, DNAJA3, DNAJB1, DNMT3B, DOK5, DPYSL3, DUOX2, DYNC1I1, E2F5, EDNRB, EIF1AY,
EIF5, EIF5A, ELANE, EMP2, ENPP1, EPHA4, EPHB2, EPYC, ESRP1, EYA1, FAM171A1, FCGR3B, FOXG1, FZD10, GALNT1, GALNT12, GINS2, GMDS, GPAA1, GPC3, GPM6B, GRIA2, HAS2, HBB, HGH1,
HIRA, HMG20B, HMOX1, HSPA1A, HSPA2, HSPH1, IGF1R, IL13RA2, IL1R1, IL1R2, IL33R, IRX5, ITGA6, ITPKB, JMJD6, KANK1, KAZN, KCMF1, KDM5D, KHDRBS3, KLHL21, KRT13, LAMP5, LCN2, LEF1,
LEFTY1, LPAR1, LRIG1, LTF, LYZ, MAD1L1, MAP1A, MAP7, MCM5, MLPH, MNAT1, MNS1, MSH2, MSX1, MTERF3, MUC4, NCALD, NFASC, NME4, NSF, NTRK2, PBK, PCDH9, PCNA, PCP4,
PCSK1, PDGFRA, PDZRN3, PFN2, PGD, PHF20, PI3, PIGR, PIR, PLEKHM1, PMEL, POLR2I, POPDC3, PPP2R3C, PPP3CA, PRAME, PRIM1, PROM1, PRUNE2, PSAT1, PTDSS1, PTPRD, PTPRZ1, PUF60, PYCR3,
QPCT, RAB23, RAD54B, RCN2, REV1, RHOB, RIN3, RMDN1, RPIA, RPS4Y1, RRAGD, RUBCNL, S100A12, S100A9, S100P, SAT1, SATB2, SCG5, SCGB2A1, SCRG1, SDC2, SEMA4C, SERINC5, SERPINA3, SERPINB2,
SH3BGRL3, SKP2, SLC16A6, SLC24A3, SLC26A3, SLC39A4, SLC7A1, SNCAIP, SORBS1, SORL1, SOX10, SPARCL1, SPINK5, SRC, STEAP1, STXBP6, SUSD4, TAC1, TALDO1, TCTN1, TEX10, THEM6, TM4SF1, TMEM100, TMEM158,
TMPRSS4, TNC, TSPO, TXNDC9, TXNL4A, TYR, TYRP1, UFD1, UGT2B17, UPK1B, UTP14A, VPS28, VRK1, WDR1, WFDC1, WWTR1, XYLT1, YWHAB, ZHX2, ZIC1, ZMIZ1
